Silenced gene: CNOT9
Species: Homo sapiens
Database: CM4AI KOLF21J CRISPRi Gene Perturbation Atlas, Harmonizome

Up-regulated genes (278):
ABTB1, ACMSD, ACOX2, ACTG1, ADAM18, ADCY4, ADD3, ADGRE3, AKAP3, AKR1C2, ALG13, AMBP, ANKRD37, ANKRD55, AOC1, AOC3, ARHGAP35, ARR3, ART4, ASB12, ASB14, ASCL5, ATP10B, ATP13A5, BARX2,
BCL2L15, BLNK, C16orf54, C16orf86, C16orf89, C1orf162, C22orf42, C2CD4A, C3AR1, CACNA1F, CALHM1, CASP4, CASR, CASTOR2, CCDC121, CCR4, CD34, CDR2, CENATAC, CEP295NL, CERS3, CFAP68, CHODL, CHRND, CHTF18,
CISH, CKM, CLCNKB, CLEC20A, CLIP3, CLTA, CNGB3, COG6, CRABP1, CRACDL, CRYGN, CSMD3, CSTPP1, CTXN2, CYP51A1, CYTIP, CZIB, DAP, DARS2, DDTL, DEFB131B, DEFB134, DHRS4L2, DHRS7B, DMTN,
DNAJB7, DND1, DPPA3, EBF2, EBF3, EBI3, ECEL1, EDAR, EHF, ELOVL6, ENKUR, EPO, ERAS, ERCC4, F7, FAM216B, FAM3B, FBLN7, FBXL17, FBXO41, FCHO1, FCMR, FGF9, FNDC7, FOXN4,
GABRA1, GALK1, GC, GCSAM, GLYATL3, GNA14, GP1BA, GP1BB, GPC6, GRIN3B, GRK7, GUCA1A, GYPE, H2AL3, H2BK1, H3C13, HAGHL, HAPLN2, HAS2, HDAC7, HDC, HKDC1, HLA-DMB, HLA-G, HMX2,
HTD2, IGFL2, IGSF22, IL40, ILDR2, KASH5, KCNF1, KCNJ15, KCNS1, KLHL1, KLK7, KLLN, KRT1, LCNL1, LEFTY1, LGI1, LIPK, LOC124904542, LY6G5C, MAK16, MBTPS2, MEGF8, METTL23, MGAM, MRPL11,
MRPL50, MSMP, MT1M, MTHFD1L, MUC12, MUC17, MXI1, MYH3, MYH9, MYZAP, NCBP2L, NFKBIA, NGB, NOD2, NOSTRIN, NPIPB15, NPM2, NT5C1A, NUP205, OAF, OOSP3, OR12D2, OR4N2, OR51I2, OR52H1,
OR6A2, PANO1, PAX6, PBK, PDILT, PDZD9, PER1, PHF24, PIK3C2B, PIM3, PLA2G10, PLBD1, PLD6, PLPP4, PPFIA3, PPP1R10, PRB2, PRB3, PRDM1, PRKAG1, PRKAG2, PSMD13, PTGER4, PTH1R, PTH2,
PTMS, PTP4A1, QRFP, R3HDML, RABGAP1, RACK1, RAPSN, RBM34, RGPD4, RGS20, RHCE, RHEX, RHNO1, RHOJ, RIBC1, RIIAD1, RNF141, RNF17, RPL10, RPL30, RSPH3, SAC3D1, SCAF11, SCIMP, SCML4,
SERPINE1, SGCZ, SH2D6, SHANK3, SHOX2, SIMC1, SIX3, SLBP, SLC15A5, SLC16A11, SLC22A24, SLC29A3, SLC5A9, SLC7A4, SMYD2, SNTN, SNX9, SOAT2, SP6, SPCS2, SPON2, SPSB3, SRGN, SRL, STRIT1,
SYMPK, SYPL1, TACR2, TBC1D26, TEX38, THY1, TIMP4, TMCC1, TMEM132D, TMEM222, TMEM52B, TMEM86B, TMEM88, TNFRSF19, TNS2, TRHR, TSGA10IP, TUNAR, TXNDC9, UBE2J2, VCP, VWA5A, VWF, WEE2, XYLB,
YPEL1, ZNF140, ZNF397
